Terfenadine_Hs 766T
Homo sapiens, Harmonizome dataset Tahoe Therapeutics Tahoe 100M Perturbation Atlas

Terfenadine perturbation in Hs 766T cell line (Tahoe Therapeutics)

Set type: drug perturbation
Association: gene-drug perturbation associations by differential expression of gene following drug perturbation
Measurement: gene expression by RNA-seq

Increased expression (100):
NDRG1, MTSS1, TGM2, MEF2A, IGF2, STC1, SCD, PODXL, FTH1, LAMC2, ESYT2, CD44, SLK, MSN, KCNK1, B2M, PDE4D, DOK5, ERO1A, MT2A, BNIP3L, RAI14, JMJD1C, PALM2AKAP2, GPRC5A,
PCDH1, KMT2E, GBE1, FNDC3B, ARHGAP21, RPL37, RICTOR, P4HA1, ST3GAL6, LMO7, BHLHE40, AKAP13, RPS2, SLC2A3, CALB1, TIMP3, ATP2B4, FOSL1, MBNL2, PYGL, NCOR2, ANGPTL4, ANXA1, CDKN2A, ITGA3,
IFITM1, MBNL1, PTPN12, RPS12, RPS6KA3, EEF2, ZEB1, LAMA5, AKAP9, NAMPT, SQLE, HLA-E, UBA6, C1D, ARRDC3, SIK3, MEGF6, RNASE1, RNF217, MYADM, IFI44L, CDCP1, UGCG, EFNA5, KIAA1217,
PTP4A2, FNIP1, ITPR3, TMF1, KLF6, ABCA1, MT1E, SERPINE1, SERPINE2, CSNK1A1, TAC4, SH3PXD2A, TPM3, ITCH, EPHA2, MXI1, SPIRE1, KCNMA1, HAS2, NFATC2, DAB2, VEGFA, NFIB, TXNIP, CELSR1

Decreased expression (100):
- AHNAK (AHNAK nucleoprotein)
- HSPA5 (heat shock protein family A (Hsp70) member 5)
- GAPDH (glyceraldehyde-3-phosphate dehydrogenase)
- CD55 (CD55 molecule (Cromer blood group))
- PTMA (prothymosin alpha)
- KRT17 (keratin 17)
- TMSB10 (thymosin beta 10)
- IL1RAPL1 (interleukin 1 receptor accessory protein like 1)
- FLNB (filamin B)
- HSP90B1 (heat shock protein 90 beta family member 1)
- PALLD (palladin, cytoskeletal associated protein)
- RBM39 (RNA binding motif protein 39)
- CAV1 (caveolin 1)
- DPYD (dihydropyrimidine dehydrogenase)
- RPS21 (ribosomal protein S21)
- ANKRD33B (ankyrin repeat domain 33B)
- PDLIM5 (PDZ and LIM domain 5)
- ZNFX1 (zinc finger NFX1-type containing 1)
- ARL6IP1 (ARL6 interacting reticulophagy regulator 1)
- RPS24 (ribosomal protein S24)
- EPB41L1 (erythrocyte membrane protein band 4.1 like 1)
- GNB1 (G protein subunit beta 1)
- ARFGEF2 (ARF guanine nucleotide exchange factor 2)
- ACTN4 (actinin alpha 4)
- VCL (vinculin)
- UBC (ubiquitin C)
- H1-0 (H1.0 linker histone)
- CANX (calnexin)
- LMNA (lamin A/C)
- ANLN (anillin, actin binding protein)
- TPT1 (tumor protein, translationally-controlled 1)
- ENO1 (enolase 1)
- S100A10 (S100 calcium binding protein A10)
- KRT14 (keratin 14)
- SLC45A4 (solute carrier family 45 member 4)
- RALY (RALY heterogeneous nuclear ribonucleoprotein)
- CAVIN1 (caveolae associated protein 1)
- NEK7 (NIMA related kinase 7)
- RPS27A (ribosomal protein S27a)
- ZC3HAV1 (zinc finger CCCH-type containing, antiviral 1)
- PLEC (plectin)
- ITGBL1 (integrin subunit beta like 1)
- TM4SF1 (transmembrane 4 L six family member 1)
- AOPEP (aminopeptidase O (putative))
- NCOA3 (nuclear receptor coactivator 3)
- NRCAM (neuronal cell adhesion molecule)
- SAMD9 (sterile alpha motif domain containing 9)
- SDC4 (syndecan 4)
- HDLBP (high density lipoprotein binding protein)
- ARHGEF10 (Rho guanine nucleotide exchange factor 10)
- INTS6 (integrator complex subunit 6)
- ITSN1 (intersectin 1)
- KRT6A (keratin 6A)
- PRKDC (protein kinase, DNA-activated, catalytic subunit)
- RIGI (RNA sensor RIG-I)
- IER3 (immediate early response 3)
- BLCAP (BLCAP apoptosis inducing factor)
- SMAD3 (SMAD family member 3)
- NAB1 (NGFI-A binding protein 1)
- PRELID2 (PRELI domain containing 2)
- KRT8 (keratin 8)
- RRBP1 (ribosome binding protein 1)
- ADAMTS16 (ADAM metallopeptidase with thrombospondin type 1 motif 16)
- HNRNPH1 (heterogeneous nuclear ribonucleoprotein H1)
- MARCHF6 (membrane associated ring-CH-type finger 6)
- VDAC1 (voltage dependent anion channel 1)
- KDM3A (lysine demethylase 3A)
- ZNF217 (zinc finger protein 217)
- NRG1 (neuregulin 1)
- RPS25 (ribosomal protein S25)
- STAU1 (staufen double-stranded RNA binding protein 1)
- BRIP1 (BRCA1 interacting DNA helicase 1)
- FUS (FUS DNA/RNA binding protein)
- TMEM263 (transmembrane protein 263)
- RPS23 (ribosomal protein S23)
- RPL31 (ribosomal protein L31)
- DOCK5 (dedicator of cytokinesis 5)
- FOXO1 (forkhead box O1)
- CALM2 (calmodulin 2)
- CLIC4 (CLIC family member 4)
- RPS6 (ribosomal protein S6)
- ALDH1A3 (aldehyde dehydrogenase 1 family member A3)
- YWHAB (tyrosine 3-monooxygenase/tryptophan 5-monooxygenase activation protein beta)
- ANXA2 (annexin A2)
- NUCKS1 (nuclear casein kinase and cyclin dependent kinase substrate 1)
- RPS13 (ribosomal protein S13)
- DDX60 (DExD/H-box helicase 60)
- PHLDB2 (pleckstrin homology like domain family B member 2)
- SULF1 (sulfatase 1)
- KDM4B (lysine demethylase 4B)
- IRF1 (interferon regulatory factor 1)
- HNRNPK (heterogeneous nuclear ribonucleoprotein K)
- BMAL2 (basic helix-loop-helix ARNT like 2)
- HNRNPA2B1 (heterogeneous nuclear ribonucleoprotein A2/B1)
- ANKRD10 (ankyrin repeat domain 10)
- TRIO (trio Rho guanine nucleotide exchange factor)
- CTNND1 (catenin delta 1)
- ATP5F1B (ATP synthase F1 subunit beta)
- RPL23 (ribosomal protein L23)
- OSBPL3 (oxysterol binding protein like 3)
